Hras OE mouse GSE3530 sample 2707
Mus musculus, Enrichr library Gene Perturbations from GEO

Study: GSE3530
Set type: genes differentially expressed after knockdown, knockout, mutation or overexpression of the named gene
Resource: http://www.ncbi.nlm.nih.gov/geo/

Up-regulated or higher (338):
Bicc1, Popdc2, Acot9, Hspb1, Mt2, Pdk4, Wsb2, Gm5805, Msn, Lilrb4a, Rps27a, Rbm3, Rpl35a, Sh3bgrl3, Ankrd1, Rpl10a, Cd151, Rplp0, Tnfrsf12a, LOC100048552, Arhgdia, Cav3, Calm1, Morf4l2, Pfn1,
Raph1, S100a11, Gpi1, H2ac23, Myadm, Btg2, LOC100044627, Bhlhe40, Lum, Uso1, Itgb1, Calr, Clic5, Gm3579, Rps2, Ccdc80, Rpl10, Fermt2, Csrp2, Ifi27l2a, Arl6ip5, Rpl15, Rpsa, Cap2, Cavin4,
Rpl17-ps9, Fn1, Lyz2, 3930401B19Rik, Cfl1, Tuba1a, Lamtor3, Actn1, Itga7, Xirp1, Uck2, Dynll1, Col4a1, Abracl, Ptms, Col5a1, Ssr3, Pdlim5, Eif5a, Rps14, Pomp, Rps6-ps4, Arln, Actb, Flnc,
Col6a1, P4hb, Gask1b, Ctss, Smpx, LOC100503055, Adam9, Rpl35, Cd34, Cct6a, Bgn, Ctsb, Prkar1a, Lcn2, Timp1, Clptm1l, Nckap1, Mgp, BC094435, Rpl7, Nppb, Clu, Arpc2, Fkbp1a, Rplp1,
Inpp5a, Pgam1, Rac1, Postn, Lgals1, Rpl37rt, Ereg, LOC630855, Npm1, Dbi, Fbn1, Plp2, Ifitm3, Rps26, Rbp1, Lrg1, Azin1, Rnh1, Niban2, Rpl6, Mfap5, Spcs3, Ifitm2, Wdr1, Cct2,
Cstb, Rpl31-ps12, Cst3, Rpl11, Rpl32, 1110002E22Rik, Rpl23, Rpl36al, Rpl36a, Dap, Txn1, GM20253, Ciao2b, Ap3s1, Nr4a1, Pabpc1, Loxl2, Rhoc, Fstl1, Polr2l, Fbln2, Rps11, Psmd14, Rpl17-ps10, Cbfb, Tmbim1,
Cthrc1, Nppa, Shb, Fgl2, Tgm2, Egln3, Tspo, Pfkp, Hsp90b1, Serpine1, Rps23, Rpl3, Cnn2, Acot10, Fat1, Tubb5, Actg1, Lgmn, Parm1, Snx3, Tmsb4x, Rpl41, Rplp2, C1qa, Rpl27a,
Tspan4, Rpl13, Rps5, Rpl34, Rras2, Rps7, Col5a2, Col1a1, Adamts1, Cdh2, Gm5526, Chmp4b, Eif2s3x, Pls3, Man1a, Vcl, Grn, Htra1, Eef1b2, Gpx3, Cttn, Rcan1, Rpl26, Col6a2, Gm12191,
Gm11847, Loxl1, F2r, H2az1, Anxa2, LOC100504949, Col15a1, Malat1, Hsp90ab1, Rps8, H3f3b, S100a6, Camk2g, Eno1b, Rps18-ps6, Tnc, Tuba1b, Actr3, Rpl7a, Ctnna1, Retreg1, 1200015M12Rik, Hmgn1, Dusp6, Clic4,
Rasl11b, Col3a1, Aldh1a2, Rhoa, Hbegf, Gm10268, Flna, 1200016E24RIK, Rpl23a, Sparc, Bzw1, Ywhah, C1qc, Cltc, Ap2m1, Crip1, Hspb2, Neat1, Col6a3, Rps28, Rpl4, Sprr1a, Perp, Anxa1, Rrad,
Col8a1, Rps3a1, Rpl12, Hk1, Gm6788, Pmp22, Emp1, Sdc4, Des, Eef1a1, Gpx1, Myl6, Anxa3, Rap1b, Rps16-ps2, Atp6v0c, Ilk, Efhd2, Lrrc59, Rpl13a, Pgk1, Rpl19, Hexa, Prg4, Col1a2,
Anxa5, Pakap, F13a1, Dusp5, Vim, Rpl38, Cyb5r3, Cryab, Ppp1ca, Atp1b1, Pcbp1, E430024C06RIK, Lox, Ier3, Prnp, Clip4, Phlda1, Manf, Myo1c, Spp1, Sgpp1, Capn2, Akr1a1, Lyz1, Fau, Eif4a1,
GM19420, Vdac2, LHFP, Pcna, Ppia, Mt1, Ppib, Pcolce, Mrc1, Ehd4, Ccn2, Igfbp7, Arpc3, Picalm, Capza1, Rtn4, Myh7, Cdc42, Tsc22d1, C1qb, Mettl9, Serpina3n, Gm13363, Meox1, Serpinb6a,
Gm19579, Col4a2, S100a10, Hprt1, Egr1, Gm10269, Serpinh1, Gm12508, Tpm4, Thbs4, Fhl1

Down-regulated or lower (262):
Pdhb, Rpl3l, Myom1, Dlat, Pdk2, Etfa, Slc2a4, Lrtm1, Rbm38, Hspb6, Acadm, Cmya5, Bdh1, Pfkm, Ndufs8, Coro6, Fabp3, Etfb, Psap, Eno3, Pln, Mylk4, Suclg2, Asb14, Hadhb,
Nme2, Ndufb11, Mcrip2, Fth1, Ldhb, Cox6c, Pdha1, Ndufv1, Pygb, Ckm, Kcnip2, Nrap, Cox6a2, Abcc9, Acyp2, Vegfb, Ndufa5, Atp5me, Nudt4, Decr1, Asb2, Ca14, Mdh1, Vdac1, Ppp2r3a,
Sdhc, Idh3g, Lpin1, Ndufv2, Mdh2, Cyc1, Mid1ip1, Tnni3, Hcfc1r1, Coq8a, Uqcrc2, Ndufa1, Idh2, Tnnc1, Ndufa10, Hrc, Mpc1, Phyh, Cox6b1, Apoo, Herpud1, Adss1, Ptgds, Atp5f1a, Atp5f1e,
Hjv, Ndufv3, Obscn, Cavin2, Mgst3, Cs, Tecr, Isca1, Fmc1, Actn2, Rap1gap2, Hadh, Eif4a2, Ttn, Oaz1-ps, Tuba4a, Echs1, Tcap, Acta1, Trim63, Cox8b, Ppp1r3c, Ndufab1, Uqcrc1, Acaa2,
Vdac3, Map1lc3a, Aco2, Uqcrb, Ndufb10, Mb, Cox4i1, Yipf7, Hibadh, Atp2a2, Ndufa6, Ndufs3, Atp5f1c, Lpl, Cd36, Cluh, Ndrg2, S100a1, Myl3, Wnk1, Fam174b, Cpt1b, Ak1, Chchd10, Ndufb9,
Atp5pb, Eci1, Myot, Atp5pd, Gstk1, Gm10221, Cox5a, Slc25a3, Uqcr11, Mybpc3, Hadha, Ackr3, Ndufs1, Ogdh, Adprhl1, GM19558, Sod2, Atp1a2, Selenop, Egln1, Hba-a2, Slc25a4, Nexn, Casq2, Amd1,
Ndufa9, Fh1, Ivns1abp, Cycs, Cox7a1, Slc25a11, Glrx5, Atp5f1d, Art1, Ndufa2, Ephx2, Pptc7, Cox7a2, Lmod2, Macrod1, Ndufa8, LOC100505088, Prdx5, Ndufc1, Etfdh, Ndufb7, Hbb-b1, Ank1, Acot13, Ech1,
Myl7, Ndufa12, Ppm1k, Ppa2, Mtfp1, Tnnt2, Pah, Chpt1, Myoz2, Srl, Atp5mk, Prpf19, Mpc2, Atp5po, Ndufs6, Lmod3, Acadvl, Ckmt2, Actc1, Atp5pf, Prdx3, Hspb8, Uqcrfs1, Suclg1, Ndufs5,
Atp5mf, Ugp2, Ccng1, Trp53inp2, Eef1a2, Plin5, Timm23, Gpam, Pygm, Ldb3, Sgca, Bsg, Grb14, Acsl1, Ivd, Aqp1, Itgb1bp2, Sdhb, Ndufs7, Mfn2, Fhl2, Myh6, Got1, Pgam2, Slc25a34,
Coxfa4, Ndufb4, Fsd2, Oxct1, Golga4, Acat1, Nnt, Coq9, Gm4076, Sdha, Tmem38a, Dynll2, Rgs5, Hopx, Gsn, Cisd1, Oaz1, 6720475J19Rik, Ndufs2, Ndufa13, Atp5mc1, Sord, Cox5b, Fastk, Gatd3a,
Fxyd1, Fndc5, Txlnb, Asb15, Acad11, Myl2, Bag3, Gpc1, Hspd1, Atp5mc3, Ndufb3, Crip2
